# CPC006 RMUGS 6H-ski ii-40.0

Organism: Homo sapiens
Source: Enrichr library LINCS L1000 Chem Pert
Set type: genes differentially expressed after treatment with a drug or compound
Resource: https://clue.io/

Up-regulated or higher (41):
- ADCY2 (adenylate cyclase 2)
- ADH5 (alcohol dehydrogenase 5 (class III), chi polypeptide)
- ALDH18A1 (aldehyde dehydrogenase 18 family member A1)
- AMDHD2 (amidohydrolase domain containing 2)
- AP2S1 (adaptor related protein complex 2 subunit sigma 1)
- ARMCX6 (armadillo repeat containing X-linked 6)
- ART3 (ADP-ribosyltransferase 3 (inactive))
- ASRGL1 (asparaginase and isoaspartyl peptidase 1)
- ATXN10 (ataxin 10)
- BRAP (BRCA1 associated protein)
- C6orf62 (chromosome 6 open reading frame 62)
- CASKIN2 (CASK interacting protein 2)
- CCNB1 (cyclin B1)
- DNAJC9 (DnaJ heat shock protein family (Hsp40) member C9)
- DOHH (deoxyhypusine hydroxylase)
- DTL (denticleless E3 ubiquitin protein ligase adapter)
- EDA (ectodysplasin A)
- FGA (fibrinogen alpha chain)
- GPATCH1 (G-patch domain containing 1)
- GPATCH8 (G-patch domain containing 8)
- GRID2 (glutamate ionotropic receptor delta type subunit 2)
- IL13RA1 (interleukin 13 receptor subunit alpha 1)
- INVS (inversin)
- ITFG2 (integrin alpha FG-GAP repeat containing 2)
- KAT7 (lysine acetyltransferase 7)
- KHDRBS3 (KH RNA binding domain containing, signal transduction associated 3)
- MAP3K4 (mitogen-activated protein kinase kinase kinase 4)
- MBNL1 (muscleblind like splicing regulator 1)
- MTHFD2 (methylenetetrahydrofolate dehydrogenase (NADP+ dependent) 2, methenyltetrahydrofolate cyclohydrolase)
- NFX1 (nuclear transcription factor, X-box binding 1)
- NR0B1 (nuclear receptor subfamily 0 group B member 1)
- NR0B2 (nuclear receptor subfamily 0 group B member 2)
- PPP2R5A (protein phosphatase 2 regulatory subunit B'alpha)
- PRY (PTPN13 like Y-linked)
- PTK2B (protein tyrosine kinase 2 beta)
- RNF34 (ring finger protein 34)
- RRP8 (ribosomal RNA processing 8)
- SLC27A3 (solute carrier family 27 member 3)
- SMARCD2 (SWI/SNF related BAF chromatin remodeling complex subunit D2)
- UBE2C (ubiquitin conjugating enzyme E2 C)
- ZXDB (zinc finger X-linked duplicated B)

Down-regulated or lower (80):
- DBP (D-box binding PAR bZIP transcription factor)
- ABR (ABR activator of RhoGEF and GTPase)
- CCDC81 (coiled-coil domain containing 81)
- TAF6 (TATA-box binding protein associated factor 6)
- OTUB1 (OTU deubiquitinase, ubiquitin aldehyde binding 1)
- HBS1L (HBS1 like translational GTPase)
- IFT81 (intraflagellar transport 81)
- INO80B (INO80 complex subunit B)
- PTMA (prothymosin alpha)
- CBFA2T2 (CBFA2/RUNX1 partner transcriptional co-repressor 2)
- AOX1 (aldehyde oxidase 1)
- LPCAT4 (lysophosphatidylcholine acyltransferase 4)
- LARP1 (La ribonucleoprotein 1, translational regulator)
- NAXD (NAD(P)HX dehydratase)
- OSBPL7 (oxysterol binding protein like 7)
- FRZB (frizzled related protein)
- FBXO11 (F-box protein 11)
- PSG1 (pregnancy specific beta-1-glycoprotein 1)
- HLA-DRA (major histocompatibility complex, class II, DR alpha)
- NPEPL1 (aminopeptidase like 1)
- DLGAP4 (DLG associated protein 4)
- DYNC1LI2 (dynein cytoplasmic 1 light intermediate chain 2)
- PLPBP (pyridoxal phosphate binding protein)
- ARSD (arylsulfatase D)
- GYG2 (glycogenin 2)
- ARPC4 (actin related protein 2/3 complex subunit 4)
- FFAR2 (free fatty acid receptor 2)
- MPP3 (MAGUK p55 scaffold protein 3)
- KBTBD2 (kelch repeat and BTB domain containing 2)
- RAB11FIP2 (RAB11 family interacting protein 2)
- KCNS1 (potassium voltage-gated channel modifier subfamily S member 1)
- ARFGEF1 (ARF guanine nucleotide exchange factor 1)
- MMP1 (matrix metallopeptidase 1)
- BTBD3 (BTB domain containing 3)
- ALOX5AP (arachidonate 5-lipoxygenase activating protein)
- NRTN (neurturin)
- IKBKE (inhibitor of nuclear factor kappa B kinase subunit epsilon)
- CTTN (cortactin)
- NPAS2 (neuronal PAS domain protein 2)
- RPA1 (replication protein A1)
- CDO1 (cysteine dioxygenase type 1)
- PSME2 (proteasome activator subunit 2)
- BECN1 (beclin 1)
- BMP7 (bone morphogenetic protein 7)
- COPS8 (COP9 signalosome subunit 8)
- ARID3B (AT-rich interaction domain 3B)
- CPA2 (carboxypeptidase A2)
- AKR1C1 (aldo-keto reductase family 1 member C1)
- COIL (coilin)
- ADCY9 (adenylate cyclase 9)
- RREB1 (ras responsive element binding protein 1)
- PPIL2 (peptidylprolyl isomerase like 2)
- OR10J1 (olfactory receptor family 10 subfamily J member 1)
- HNRNPH2 (heterogeneous nuclear ribonucleoprotein H2)
- HTR5A (5-hydroxytryptamine receptor 5A)
- COPS7B (COP9 signalosome subunit 7B)
- CACNB1 (calcium voltage-gated channel auxiliary subunit beta 1)
- NRSN2 (neurensin 2)
- HUS1 (HUS1 checkpoint clamp component)
- ASB8 (ankyrin repeat and SOCS box containing 8)
- EDA2R (ectodysplasin A2 receptor)
- NOTCH1 (notch receptor 1)
- RETSAT (retinol saturase)
- HLF (HLF transcription factor, PAR bZIP family member)
- ASB4 (ankyrin repeat and SOCS box containing 4)
- ZNF148 (zinc finger protein 148)
- KARS1 (lysyl-tRNA synthetase 1)
- HLTF (helicase like transcription factor)
- AKAP13 (A-kinase anchoring protein 13)
- ATP6V0E1 (ATPase H+ transporting V0 subunit e1)
- DLEC1 (DLEC1 cilia and flagella associated protein)
- BNIP3 (BCL2 interacting protein 3)
- CCHCR1 (coiled-coil alpha-helical rod protein 1)
- CAPG (capping actin protein, gelsolin like)
- CALCRL (calcitonin receptor like receptor)
- ARHGAP28 (Rho GTPase activating protein 28)
- KCNJ16 (potassium inwardly rectifying channel subfamily J member 16)
- MAPKBP1 (mitogen-activated protein kinase binding protein 1)
- RSRP1 (arginine and serine rich protein 1)
- COX7C (cytochrome c oxidase subunit 7C)
